Organism: Mus musculus
Source: Enrichr library SysMyo Muscle Gene Sets
Set type: genes differentially expressed in disease samples or models against controls
Resource: http://sys-myo.rhcloud.com/

Up-regulated or higher (669):
Abca2, Abcc5, Abce1, Ccr10, Ackr5, Adam11, Adcyap1, Adcyap1r1, Adgre1, Adgrg1, Adora2b, Adora3, Adra1d, Adra2a, Adra2b, Ak4, Akap8, Akt3, Alox5ap, Aloxe3, Amelx, Amh, Angpt1, Ankrd1, Ano1,
Anpep, Anxa11, Anxa9, Ap1g2, Ap2m1, Aplp2, Apoa4, Arhgap5, Arhgap6, Arhgdib, Arhgef28, Arid3b, Arl10, Arl6ip6, Arx, Asb3, Asb4, Astn2, Atf2, Atf3, Atn1, Atoh1, Atp1b1, Atp9a, Atxn2,
Aurkb, Avpr1b, Aym1, B3galnt1, Bace2, Barhl1, BC016423, Bcat1, Bcl2a1b, Bcl2a1c, Bcl3, Bgn, Birc6, Blcap, Bmi1, Bmp15, BMPR1AACSS2, Bpifa1, BPIFA2PANK1, Brca1, Bst1, Btg1, C1qa, C1qc, C1ql3,
C1qtnf3, C3ar1, Cacna1h, Cacna2d2, Cacna2d3, Cacng1, Cacng2, Caln1, Camk2d, Capg, Capn5, Carm1, Casp4, Casq2, Cbfa2t3, Cbln3, Cckbr, Ccl12, Ccl2, Ccl6, Ccl7, Ccl8, Ccl9, Ccna2, Ccnd1,
Ccr1, Ccr7, Ccr8, Cd2, Cd33, Cd48, Cd52, Cd63, Cd68, Cd74, Cd81, Cd82, Cdh1, Cdkn2a, Ceacam9, Cend1, Cenpa, Cfap418, Cfc1, Chek2, Chrnb2, Clca1, Clcn7, Cldn19, Cmtm7,
Coil, Col14a1, Col1a1, Col3a1, Col4a3, Col5a3, Cplx1, Cplx2, Crhr1, Csf1r, Csn1s2a, Ctse, Cyb561, Cyp2b9, Cyp46a1, Cyp4a10, Cyp8b1, Daxx, Dazl, Dcx, Degs1, Dennd5a, Diaph1, Dkk2, Dll3,
Dlx4, Dmd, Dnase2b, Dnm3, Dnpep, Dok2, Dpf1, Dpys, Drc5, Drd5, Dst, Dtna, Dvl3, Ednra, Ednrb, Efnb2, Egr3, Ehd3, Eif4ebp2, Elavl1, Elavl4, Elf3, Elk4, En1, Enc1,
Entpd1, Epb41, Epb41l3, EPHB2CLEC4A2, Ephx1, Epor, Erbb4, Ereg, Esr1, Ess2, ETS1CIDEB, Ewsr1, Exosc10, F2r, F2rl2, F8a, Faim, Fasn, Fbln2, Fgf22, Fgfr1, Fgr, Fli1, Fndc4, Fosb,
Foxa1, Foxf2, Foxh1, Foxn1, Fpr1, Fpr2, Fshr, Fxyd5, G3bp2, G6pdx, GABPB1DMRT1, Gabrg2, Gal, Galns, Gata6, Gbx2, Gcat, Gjb1, Gjb6, Gjd2, Glmp, Glp2r, Glra1, Gm10259, GM8841,
Gna15, Got2, Gpnmb, Gpr12, Gpr132, Gpr33, Gpr35, Gpr37l1, Gpr50, Gpr88, Grb2, Grid2, Grik3, Gspt1, Gsto1, Ngb, Hal, Hbegf, Hcn3, Hfe, Hip1r, Hmgxb3, Hnrnpl, Homer1, Homer3,
Hoxa11, Hoxc6, Hp, Hpgds, Hr, Hsf2, Hsp90b1, Htr1d, Htr2b, Htr5a, Htr5b, Id2, Ikbke, Il12rb2, Il17ra, Il18, Il1r1, Il1rap, Il1rl1, Il22b, Il23a, Il2ra, Il4ra, Il6ra, Impg1,
Inhbc, Inhbe, Inpp5d, Irf6, Irf7, Itga5, Itga6, Itgax, Itgb2, Itgb3, Itgb7, Itm2c, Ivns1abp, Kcna1, Kcna3, Kcnh7, Kcnip3, Kcnip4, Kcnma1, Kif11, Kif17, Klf2, Klf3, KLF6WNT1, Klhl2,
Kmt2b, Kpna2, Kpna2rt, Krt19, Krt4, Krt84, Ksr1, Lamc1, Laptm5, Lats2, Ldb2, Lgals12, LGALS3OVGP1, Lgals9, Lhcgr, Lhx4, Lhx6, Lilrb4a, Lipc, Lipe, Lmo2, Lsr, Lta, Ltk, Ly6i,
Ly86, Lyz1, Mad1l1, Mageb1, Maged2, Magoh, Map3k1, Map3k3, Mapkapk5, Ebf3, Mas1, Matn3, Mbl1, Mc1r, Mc3r, Mcm3ap, Mcm5, Mcpt4, Mdk, Mef2a, Mest, Cblif, Mitf, Mlh1, Mllt11,
Mmp12, Mmp14, Mmp8, Mocs1, Mok, Mpdu1, Mpeg1, Mpp2, Ms4a1, Ms4a4b, Ms4a6d, Msgn1, Mtch2, Mtpn, Mug1, Myog, Nab2, NADKGRID2IP, Nbr1, Ncam1, Ncdn, Ncoa4, Nefm, Nelfcd, Neurog3,
Nfat5, Nfatc1, Nhlh1, Ninj2, Nipsnap1, Nme6, Notch1, Notch2, Npy1r, Nr0b2, Nr1d1, Nr2c2, Nr2e3, Nr4a2, Nr6a1, Nrip2, Nrp1, Nrp2, Ntn3, Ntrk3, Numb, Numbl, Nupr1, Ocln, Ogn,
OLFR64, OLFR744ZFAND3, Opn1sw, Opn4, Oprl1, Oprm1, Or13a17, Or13a27, Or13e8, Or1ad8, Or1m1, Or2a57, Or2t1, Or2v1, Or2w1, Or2z2, Or4b1d, Or4e1, Or4e5, Or52a5b, Or55b4, Or56a5, Or6a2, Or6c6c, Or7a37,
Or7d10, Or7e178, Or8c9, Or8d1, Or8u8, Orc2, Otof, Otp, Padi3, Pafah1b3, Papln, Pax3, Pcsk6, Pcsk7, Pdcd6, Pdgfb, Pdha2, Peg12, Pex11a, Pfpl, Phex, Phlda1, Pias1, Pias4, Pick1,
Pidd1, Pigo, Pim2, Pip5k1a, Pip5k1c, Pkd2l2, Pak1, Pkp1, Pla2g1b, Plagl1, Plagl2, Plcb3, Plek, Plk2, Plxna3, Pml, Poll, Pou2af1, Prh1, Pkd1, Prl3d1, Prl7a2, Prlr, PRMT5PDE7A, Prop1,
Prrx2, Psg17, Psg23, Pstpip1, Ptafr, Ptch1, Ptgds, Ptgir, Pthlh, Ptma, Ptpn1, Ptpn18, Ptpn22, Ptprc, Rab12, Rab25, Rab33a, Rab33b, Rab3d, RAC1SMARCD2, Rad51d, Rad9a, Rapgef1, Rarg, Rasd1,
Rasgrp1, Rassf5, Rbbp6, Rbm14, Rbms2, Reg2, Reg3g, Rgn, Rgr, Rnase2b, Rnf14, Sag, Rock2, Ror1, Rpgrip1, Rpl38, Rps2, Runx2, Ruvbl1, S100a4, S100a5, S100a9, S1pr3, Sall1, SC5DGLI1,
Scamp2, Scamp5, Scly, Scmh1, Sebox, Sema5a, Septin9, Serinc3, Serp1, Serpina6, Serping1, Serpinh1, Setdb1, Sfn, Spp1, Sgpp1, SH3BP1ZMYM3, Sh3gl2, Siae, Sigmar1, Six3, Slc11a1, Slc12a3, Slc14a2, Slc15a3, Slc16a2,
Slc16a8, Slc19a1, Slc26a3, Slc27a1, Slc39a1, Slc50a1, Slc6a3, Slc7a1, Slc7a8, Slc7a9, Slc8a1, Slc9a1, Slc9a3, Slc9a4, SMAD4ECSIT, Smc1a, Smr2, Smr3a, Snai2, Snx3, Sox1, Sox11, Sox14, Sox15, Sox9,
Spint1, Spmap2, Spock1, Sprr2a1, Sprr2a2, Sprr2a3, Sptbn1, Srd5a3, Sstr4, St3gal1, Stat4, Stk35, Stra6, Sult1a1, Sva, Syk, Syn1, Syngr2, Syt10, Tal2, Tas2r119, Tbx2, Tbxa2r, Tcf12, Tcf7l2,
Tcirg1, Tcl1, Tcp11, Tead4, Tek, Tex264, Tfap4, Tfeb, Tfpi2, Thpo, Thrb, Timp1, Tjp2, Tlr6, Tmem115, Tmem47, Tmsb4x, Tnfsf13b, Tnnt1, Tob1, Tpd52, Traf1, Traf6, Trappc3, Trem1,
Trim2, Trp53, Trpv6, Tspan5, Tssc4, Tssk1, Tuba1b, Tuba1c, Tuft1, Tut4, Tyrobp, Ube2v1, Ubtf, Ucp2, Umod, Unc5c, Upk2, Vav1, Vcam1, Vim, Vipr1, Vmn2r10, Vpreb3, Was, Wbp11,
Wdr1, Wiz, Wnt10a, Xlr3c, Ywhaz, Zbtb33, Zc3h7b, Zfp111, Zfp316, Zfp445, Zfp462, Zfp638, Zfp715, Zfp748, Zfpm1, Zic2, Zp1, Zp2

Gene list: MGS137 Murine quad mdx v ctl PMID 16011810
Study: PMID:16011810
